Organism: Homo sapiens
Source: Enrichr library RNAseq Automatic GEO Signatures Human
Set type: genes differentially expressed between conditions of a GEO RNA-seq study

Up-regulated or higher (250):
CAMK2D, SLC7A5, MT-CO1, CRABP1, KIZ, ELK4, SGSM1, RASA4, PCSK1, ASS1, BBX, CDK5RAP3, LTBP4, STAT2, LENG8, THRA, OGDHL, CHRDL1, FN1, HSPB1, ABTB1, TXNIP, DDIT3, TSC22D3, TAGLN2,
HOOK2, JDP2, POLR3GL, PRSS12, FSTL5, SFXN3, TLE2, MAST2, AMOT, CC2D1A, LIN7A, PAN2, CDT1, CAPRIN2, SESN3, ZDHHC22, CRABP2, RAB3B, SEMA6C, SPRY3, LPCAT4, ATXN7L2, TNNT1, RNF150, CRAT,
CLVS2, NFATC4, UBE2L6, SYNGR1, PDCD4, VEGFA, TRIM29, ARHGEF40, TUBE1, MTRNR2L1, RBM33, MT-ND6, H1-0, NLGN2, OGA, AARS1, RBM6, AHSA2P, CLIP3, TDRP, FHOD1, PIM1, TMT1A, PERP, HCN3,
WHRN, MS4A8, ZNF83, AMPH, SYTL4, HMG20B, NMNAT2, LTBP3, ZNF217, RNF152, GSN, ARHGEF6, SLITRK5, ISYNA1, PRRT2, IRF3, NDRG4, VAT1, MBNL2, SLC43A1, HECA, SLC3A2, IGF1R, WLS, OPTN,
TTC39B, TPM2, C1orf115, EIF1, PTAR1, FLCN, FBXO44, GRB7, PLXND1, ASNS, GAS6, CCNI, WIPF3, EEF2, PLPPR2, SPEG, CLSTN3, SCG2, TMEM130, TAF1D, GADD45A, GSDMB, TRIM56, LRP10, YPEL3,
COL9A2, MAST1, R3HDM2, L1CAM, ATF5, IRF6, CPT1A, ATG16L2, MT-ND4, PTPRF, SGPP2, CPT1B, CHRNB1, OGT, ASMTL, DLG4, ELL2, YPEL5, LRATD2, ARGLU1, SLC29A4, CDK18, EZH1, MTRNR2L8, YPEL4,
ERMP1, CLIP2, MT-CO3, ABCA5, RBMS1, MAPK11, AP1G2, SMARCA2, PGPEP1, PJA2, GPRASP1, SLC25A27, PPFIA4, ATF7IP, RAB6B, LAMB1, PXDN, KCNA1, PITPNM3, YPEL1, HLA-A, UBE2H, LRP1, AP000769.1, GAD1,
HSF4, ACADVL, RGL3, PTPRU, ITM2C, NUFIP2, LAMA3, CAPN2, ALCAM, PPP1R15B, NHSL3, SULT4A1, HDAC6, PXN, CTSB, ARRDC4, MT-CO2, PTPRN, AKR1C2, MXI1, SGSM3, ANKZF1, ALDH2, PCDH9, EIF4B,
CDH3, CALCOCO2, TOP3B, TMEM255A, MTRNR2L12, LMNA, PDZD4, RHOC, AKR1C3, LMO7, DKK3, DDAH2, SPTBN4, SEPTIN6, KLHDC8A, NOP53, PLAG1, HDAC10, STX16, KIFC2, GRIA2, FTL, KLHL24, AGAP2, FKBP9,
SLC5A3, QPRT, SLC22A17, EML2, CALCOCO1, BMF, LUC7L3, MICAL1, MT-ND4L, ATXN2L, PPP1R16B, RPL13A, PNISR, FKBP8, ARHGAP33, MINK1, PHGDH, GDPD5, DOC2A, MELTF, GNG12, PLPP2, ZNF548, CTSF, PNMA2

Down-regulated or lower (250):
HDGF RRM2 NPLOC4 MFSD2A SAXO6 URB2 HERC2 SFPQ PIMREG UHRF1 NSUN2 ZC3H4 YWHAE XRCC5 TSR1 NSDHL LBR ASCL1 SLC25A13 RABL6 HSPH1 PNO1 HMGB3 STAG1 HMGCR
B4GALT5 EBNA1BP2 DHCR7 PSMD2 ATP13A3 PARP1 HSPA8 G3BP2 MYBL2 ZMPSTE24 NAA15 PGAM1 HMGB1 PFAS ACLY ZNF664 SQLE ZMIZ2 DHCR24 CHRNB2 PSMC2 ENO1 ATP5MC1 FADS2 EIF4A3
SEPTIN11 FUS TOP1 NUCLEOLIN PRMT6 PES1 LCMT2 PGD APEX1 LMNB2 LDHA AEN HNRNPK CTPS1 POLR1B ABCF2 WDR77 ZIC2 DYNLL1 CYCS ME2 GFM1 TIMM8B PSMB2 U2AF2
KPNA2 ACTB USP7 SF3B3 TOMM22 SMAP2 ATXN7L3B POLR1A RAN SET VCP HNRNPU SYK MYCL UBTF CYB5B PAICS RUNX1 PA2G4 SRSF1 PFKFB2 ZCCHC14 PKM C1QBP DDX52
LANCL2 STARD7 HNRNPM LTV1 HEATR1 SRSF2 KPNB1 SLC2A1 MBNL3 IRAK1 TRIT1 SRRT PSMD12 MYBBP1A SKA2 XRCC6 SRSF3 FASN NETO2 SCNN1A CCDC86 CMIP CDK4 POLR2L CCT6A
SLC20A1 RBM3 DHX9 TULP3 RP11-2C24.9 PSMD1 NCBP1 SAPCD2 GSE1 DDX18 EIF4A1 RRP15 CLPTM1L FAM120A CCT2 HNRNPA0 PIK3R3 SENP3 LSS DBNL UBE2N PPP1R10 C11orf58 PROM1 DLL4
TPM3 SLC25A10 CCAR2 TMEM165 PSMA7 PSMD11 SCD SPTBN2 PPT1 MARCKSL1 YWHAG SREBF1 SRSF7 LRRC59 PSME3 EIF4G2 ACAT2 SYNCRIP SLC43A2 CENPB GRWD1 CFAP298 AMD1 TAF15 NOP14
ERH WARS1 EIF4G1 TDG PRKDC TMEM184A TMPO FLI1 CNDP2 TENM4 UTP4 MRPL3 EIF1AX HNRNPH1 TNC RBMX NUP50 TFDP1 MAP1A PSPC1 SRM IPO4 MTCH2 HES6 GLYR1
ADAT1 ALYREF POLR3H VARS1 CCNB1 MRTO4 RRP1B SELENOI DNAJC10 TRA2B NCOA5 BZW1 SRPK1 UBE3C SF1 TFRC HNRNPA3 PANX1 RPN2 ARHGDIA ENSA ABCB10 ARPC3 NOL11 PSMA3
DDX21 EIF5A DNAJA1 NME1 ZNF512B SOX1 SNRNP25 ILF2 ADPRHL1 UBE2K UTP20 ATMIN COX7C XPO5 ODC1 AQR KHSRP MDN1 G3BP1 HNRNPAB NAA50 ANKRD40 RBM8A DDX3X TOMM40

Gene list: Asxl3 Bridges Bap1 Governs GSE145028 5
Study: GSE145028
